Organism: Homo sapiens
Source: Harmonizome dataset Tahoe Therapeutics Tahoe 100M Perturbation Atlas
Set type: drug perturbation
Association: gene-drug perturbation associations by differential expression of gene following drug perturbation
Measurement: gene expression by RNA-seq

Increased expression (100):
GAPDH, FTL, VIM, EIF1, TMSB10, KYNU, PTMA, ENO1, TRIO, PABPC1, MT2A, TXNRD1, LOC102724023, RPL31, STC1, ZMYND8, BMPR2, RBM25, LOC112694756, RPL23, POTEF, YBX1, TIMP3, TXNIP, RNF213,
GPHN, RPL19, NAMPT, NLGN1, CYP1B1, CELF1, RBPJ, NCOA3, PGK1, RPS6, P4HA1, UHMK1, EPSTI1, RAB2A, BHLHE40, AKAP9, RPS19, MINDY2, ITPKC, RACK1, PDE10A, RPS3, KANSL1, MAP1B, DDX17,
TBC1D5, GSK3B, NDRG1, SCAF11, STAT3, PRRC2C, HNRNPH1, B2M, RFX7, ZNF292, RUNX1, APLP2, DOCK5, TAF1D, RPS27, RPL35A, TSC22D2, ZFR, RPL11, MACC1, PHF21A, AKT3, PIBF1, PLCB1, CCNL1,
FOXP1, GOLGA4, BRWD3, RAD51B, PMEPA1, SPAG9, CDKAL1, PCCA, FAM13A, RPS12, LUC7L3, KRT17, RPL15, MKLN1, RPL12, NPM1, TPD52, STAT1, KMT2A, ZMYM2, MAGI2, CHST11, IMMP2L, CCNI, ELF2

Decreased expression (100):
GRB10 SAMD4A CEMIP ATP2C2 MYO1E LIMCH1 ITGA2 AGAP1 LMO7 PDE4D LAMB3 PLAUR MGAT5 MAST4 SEMA3C CD55 ADGRB3 ATOSA BACE2 ERRFI1 F3 CEACAM5 CMIP ABCG1 ADAMTS6
CYP3A5 AHNAK SLC24A3 PTPRM LAMC2 PARD3 PDE3A MAML2 COL6A3 NABP1 MXD1 MUC16 GBE1 MMP1 RBM47 GPRC5A SVIL CATSPERB SHB SLC5A3 CA12 BAIAP2L1 DHRSX ARHGAP32 FOXO1
TUFT1 RAB11FIP1 ABI3BP TC2N FER MAML3 MAP4K4 HOMER1 TCP11L2 CEACAM6 SACK1A SEPTIN10 ARHGAP21 HPCAL1 ARIH1 DSPP ABHD17C SDCBP2 PAG1 EXT1 MYO6 WARS1 PELI1 RAPGEF2 SDC4
PLEC HMGA2 NOS1AP PAIP2 NPTN OCLN AK1 MICAL2 TRPS1 IGF1R SPTBN1 LEPROT TJP2 SPPL3 DENND4A ASAP2 C1D NSD3 SIPA1L1 ZNF185 PRKRIP1 CTBP2 FAAH2 FBXO11 FBXO34

Gene list: Brimonidine_NCI-H2122
Brimonidine perturbation in NCI-H2122 cell line (Tahoe Therapeutics)
